# Fluorouracil-29 mg/kg in CMC-Rat-Spleen-3d

Organism: Rattus norvegicus
Source: Enrichr library DrugMatrix
Set type: genes differentially expressed in rat or human cells and tissues after a compound
Resource: https://ntp.niehs.nih.gov/drugmatrix/

Up-regulated or higher (279):
Abi3bp, Acp5, Adgre5, Adora3, Adss2, Aif1, Akap17a, Akt1, Aldh3a2, Ankrd10, Ankrd13c, Anp32e, Arf4, Atp2b1, Atp5f1c, Atp5mc2, Atp6ap2, Banf1, Bcap31, Bcas2, Btbd1, Btbd8, Bzw2, C17h6orf62-ps1, C1qb,
C1qbp, Calm2, Cav1, Cblb, Ccdc47, Ccl6, Ccni, Ccnt2, Cd53, Cd63, Cdc42, Cdc50a, Cdh1, Cdv3l1, Cebpd, Cfl1, Chchd3, Chd4, Clec4a3, Cltc, Cnpy3, Col4a1, Copa, Coro7, Cox5a,
Cp, Cr1l, Ctla2a, Ctss, Cul3, Cxcl10, Cxcl12, Ddx6, Dek, Dennd5a, Dnajc9, Dock8, Dsp, Dstn, Ece1, Eif5b-ps1, Etnk1, Ets1, Ewsr1, Fbl, Fbln5, Fbxw11, Fcmr, Fgl2, Fnbp4,
Gdi2, Glod5, Gpbp1, Gpnmb, Gspt1, H2az2, HIAT1, Hip1r, Hipk1, Hmga2, Hmox1, Hnrnpa1, Hnrnpk, Hnrnpm, Hp1bp3, Hprt1, Hsbp1, Hspe1, Id2, Ifngr1, Il18, Il2rg, Inhbe, Irf2bpl, Jmjd1c,
Kansl2, Kcna2, Kdelr2, Pnp, Lcp1, Ldhal1, Lmcd1, LOC100910973, LOC366772, LOC498277, LOC685548, Lsm14a, Ltbp4, Macroh2a1, Maf, Marchf6, Marcks, Mgat3, Mgp, Minpp1, Mki67, Mknk1, Mmp2, Morc3, Mrfap1,
Mycbp2, Myh9, Myo9b, Ndel1, Nedd4, Nek7, Cbfb, Nit1, Notch2, Npm1, Npy, Nrep, Osbpl9, Pabir1, Pacc1, Pan3, Pcbp1, Pdia3, Pecr, Per1, Pgam1, Pkib, Pnpla2, Pnrc1, Pnrc2,
Pon2, Popdc2, Ppp2r1b, Prdx1, Prdx2, Prex1, Psma1, Psma6, Psme1, Ptcd3, Ptpn11, Pttg1ip, Rab8b, Rack1, Rapgef5, Rasa3, Rbbp7, Rbm39, Rbm8a, Rere, Resf1, Rheb, Rhoa, Rilpl2, Rnase4,
Rnf10, Rnf130, Rpl10, Rpl10a, Rpl29, Rpl32, Rpl6, Rps11, Rps5, Rps6, Rps8, Rpsa, Rsl1d1, RT1-Da, Runx1, Scn4a, Sdcbp, Sec11a, Secisbp2l, Selenof, Selenop, Serpinb9, Sesn1, Sh2b1, Sh3bgrl3,
Shisa5, Skap2, Slc25a3, Slc40a1, Slco2b1, Sltm, Smap2, Snn, Snrpb, Snrpel1, Snw1, Snx2, Snx3, Snx5, Son, Sparc, Sptbn1, Srgn, Srrm2, Srsf11, Srsf5, Ss18, Stard7, Stat3, Stau1,
Stk10, Strn4, Stt3b, Sub1, Swi5, Sypl1, Tacr1, Tagln2, Tardbp, Tbce, Tcf7, Tfrc, Tln1, Tmcc2, Tmed2, Tmed9, Top1, Tpm4, Tram1, Trappc13, Trim5, Tsc22d3, Tspan3, Ttyh3, Txn1,
Txnip, Uba2, Ube2j2, Ubl3, Ucp2, Uhrf2, Uqcrc2, Uqcrh, Uso1, Usp14, Vamp5, Vcam1, Vdac3, Vmp1, Vps51, Wbp2, Wdr1, Xpo7, Ybx3, Ypel4, Ywhah, Zc3h15-ps3, Zc3h7a, Zcchc7, Zfand6,
Zfp36, Zfp36l1, Zfp36l2, Zfx

Down-regulated or lower (321):
Atp5mc1, Nsmce1, Sars1, Map2k5, Copz1, Cox7a2l, Trappc6a, Tpt1, Ctdsp1, Tmem256, Unc45a, Rbm17, Mgmt, Dpp7, Lamtor4, Jak3, Ostf1, Tmem134, Ntmt1, Arhgef18, Ppie, Tubb4b, Ehd2, Acly, Tmem51,
Cnp, Timm13, Pth2r, Prph, Use1, Abtb1, Psmb10, Paxx, Arrdc1, Akr1a1, Cox19, Rarres2, Tor1aip1, Cdk5, Irf7, Bpgm, Cbx6, Psmc4, Calm3, Gstp1, Sft2d1, Commd4, Nme2, Adam15, Bloc1s2,
Pts, Ldhb, Cggbp1, Ppp1ca, Tle5, Psmb3, Atp5mc3, Pfdn5, Rnf114, Fermt3, Pfdn1, Lig1, Hspa8, Limd2, Usp18, Maml3, Msrb1, Rps20, Dync1li2, Psmd4, Mcpt1, Ccdc22, Dnajc15, Rassf5, Anapc2,
Mpnd, Nlgn2, Cd3d, Fcnb, Eif3g, Ubxn6, Psmd13, Icam2, Ndufs7, Psmd3, Cavin3, Atp13a1, Usp3, Arhgap45, Lamtor2, Tmem97, Flna, Psmc2, Lrpap1, Lgals1, Ypel3, Rps15, Slpi, Tppp3, Rpl23,
Aoc3, Abcf1, Il1b, Rpl12, Hbs1l, Zfp414, Mif, Cnot8, Nedd8, Fgf9, Eef2, Atp6v0b, Eva1b, Kmt2b, Lamp1, Ncaph2, Manbal, Cd74, Nsa2, Cisd3, Exosc4, Cuta, Selenow, Tor1b, Dctpp1,
Traf3ip3, Vps29, Clpp, Sert1, Dennd6a, Sumo3, Clic2, Ppa1, Trnt1, Tnpo3, Guk1, Itpa, Nap1l4, Plac8, Fnbp1, Cc2d1b, Fcgr3a, Med20, Bap1, Rhog, Polr2i, Rnpep, Thap3, Ubl4a, Oas1k,
Stmn1, Erp29, Amigo3, Mrps16, Atp5f1d, Fxyd2, Phlda3, Dis3l, Tst, Urm1, Mrpl28, Tpm2, Uqcc2, Sdf2l1, Gda, Bacc1, Pitpnb, Pcolce, Tarbp2, Lat, Unc93b1, Chd3, Prg2, Cln6, Mtarc2,
Hopx, Rabl6, Lsp1, Cog2, Ldha, Tnip1, Utp3, Tmem223, Bola1, Bcr, Khk, Tob2, Isca1, Dennd4b, Tyrobp, ARD1, Ube2z, Pitpnm1, Npc2, Lime1, Prcc, Mrps24, Arap1, Bri3, Cabin1,
Mpp1, Yrdc, Tbc1d2b, Capg, Clk4, Pik3cd, Sfpq, Atg101, Dhrs1, Myh11, Btbd2, Nkg7, Rela, Sertad1, Dalrd3, Mvd, Cope, Ap2m1, Pdrg1, Ubqln4, Lamtor1, Rexo2, Poll, Bsg, Fth1,
Cox14, Zeb1, Ncln, Vim, Prr13, Pbx2, Lman2l, Aldh16a1, Dnpep, Lrg1, Dusp11, Samd9, Gle1, Ccdc12, Shank3, Psmb7, Puf60, Fkbp11, Sdhb, Cnot9, Rnps1, Atp6v1c1, Mbd3, Rcor1, Prf1,
Smad5, Hddc2, Kifc1, Orm1, Zc3h10, Prelid1, Nsun2, Cops4, Stat2, Unc119, Naxe, Sar1b, Cyb561a3, Cops9, Prodh2, Apoe, Ptp4a3, RGD1563521, Fcna, Adnp, S100a4, RT1-DMb, Ttc1, Zdhhc16, Tmem147,
Mrpl9, Sirt7, Acads, Zfp524, Tmem222, Churc1, Cybc1, Rfc2, Gpx3, Anapc15, Ndufb8, Eif2s1, Gstt3, Coro1b, Nop53, Wipf1, Fdx2, Pgap2, Paqr6, Mvk, Alas2, Rps10, Cbll1, Samm50, Dus1l,
Rpl21, Nudt16l1, Hcfc1r1, Tmem50a, Lyl1, Gadd45gip1, S100a9, Med25, Cotl1, Ada, Comtd1, Pgls, Pycard, Rmi1, Pmvk, Cdipt, Ppp1r18, Trex1, Sae1, Pom121, Tagln
